Organism: Mus musculus
Source: Enrichr library HDSigDB Mouse 2021
Set type: gene signatures collected for Huntington's disease research
Resource: https://www.hdinhd.org/

Genes (702):
Spag5 Cyld Kctd17 Syndig1 Lzts3 Fndc9 Mark2 Rtn4rl1 Dclk1 Kdm3a Abi3bp Gprin3 Ap1s1 Necab2 Rph3a Scrn1 Fhit Grid1 Adamts3 Gpm6b Ice1 Ksr2 Smurf1 Ajap1 Ralgapa2
Arpp19 Grm7 Dock4 Epb41l1 Wscd2 Tnrc6c Sun2 Slc6a6 Cipc Prmt8 Rhbdl3 Lrrc10b Nnat Akap9 Spock1 Plekha6 Gripap1 Ankrd13a Nedd4l Cacna1e Gcnt2 Neto2 Palm Slc25a25 Ppp2r2a
Sorcs1 Cdh4 Arpp21 Nsg2 Ghr Pmepa1 Hs6st3 Nup93 Trim35 Atp8a1 Cdkl5 Kdm7a Cobl Prkcz Kcna4 Chd4 Cpne5 Impg1 Cyria Pde1c Pbx3 Diaph2 Kcnq3 Wdr17 Ptpn5
Celf1 Rbms1 Ttc19 Tbc1d4 Ctnna1 Nptn Grm4 Rnf144a Msra Syndig1l Celf2 Plcl2 Rap1gap2 Sort1 Rgs11 Mbnl2 Grm5 Gsdme Klhl29 Negr1 Kcnb1 Map3k3 Ankrd33b Kcnq5 Phf24
Thsd7a Pou2f2 Igsf9b Aff3 Cnr1 Fras1 Celf3 Hecw2 Tgfbr3 Kctd16 Ric8b Nrg1 Ccm2 Rgs9 Tmem158 Abhd2 Dgkz Brinp1 Zswim5 Camk2b Cdk19 Kcnh3 Atp2b2 Gria2 Arhgef9
Ano2 Grm1 Mdk Man2a1 Plcb1 Gfod1 Galnt1 Kcnab1 Nbea Sorbs2 Spata6l Atp2b1 Fam171a1 Itpka Nebl Drd1 Naa40 Hdac9 Slc8a2 Pde10a Rhobtb2 Ccdc187 Strip2 Ptprn2 Rora
Scn8a Cntnap3 Ramp1 Kcnk2 C1qtnf4 Sez6 Ube2g1 Etnk1 Bsn Caln1 Rnf150 Nkain2 Acvr1c Ptprn Kalrn Galnt17 Dcc Tpst1 Glce Ttc3 Cdk17 Dcaf6 Wwc1 Nexn Ryr2
Atp1a1 Cacna1i Rab40c Pdpk1 Gnao1 Camk1d Unc13a Map7 Grik5 Sipa1l1 Agap2 Penk Clip4 Lrba Unc13c Lzts1 Sv2c Pde4a Dnah6 Runx1t1 Tbc1d30 Ywhaz Rarb Dnmt3a Slit3
Dclk3 Tbc1d8 Iqsec2 Cacng4 Arel1 Synpr Myt1l Scn3a Chst1 Arhgap20 Iqgap2 Samd5 Cenpp Flrt3 Tmem44 Speg Zmynd8 Anks1b Erc2 Babam2 Mei4 Psat1 Ppp1r1a Trim46 Deptor
Sertad2 Efr3b Zmat4 Rap1gap Shisa7 Rock2 Lrrc7 Shisa9 Akap8l Chst11 Gpcpd1 Slc25a23 Kctd1 Rerg Gng7 Slc8a3 Nhsl2 Slc24a2 Sgk3 Ttyh1 Micu1 Icam5 Cap1 Npas2 Meis2
Pitpnc1 Prima1 Acap2 Hipk4 Arhgef2 Ppp1r16b Mctp1 Pde7b Ppp1r9a Grin2b Kcnip3 Kif17 Sntb2 Amz1 Cnksr2 Synpo2 Naaladl2 Mbp Tnik Matk Zdhhc14 Mgll Elmod1 Galnt18 Plppr1
Grin2a Cntn4 Nav2 Rmnd5a Sh3gl3 Tpm1 Nlgn1 Sptbn4 Syt9 Rbfox3 Klhl2 Stox2 Myo18a Coch Pld5 Pde1b Rasgef1a St6galnac5 Tle1 Ptk2b Garem1 Adamts2 Ckb Ntm Rnf112
Syn3 C2cd5 Dusp12 Atrnl1 Plxna2 Sorcs2 Actn2 Gabbr1 Jph1 Reln Fcho1 Frmd4b Dagla Itpr1 B3galt1 Sorbs1 Rasgrp1 Ryr3 Nrg2 Mme Rab40b Cyfip2 Kcnq2 Fnbp1l Armc9
Cdh9 Dock3 Trim9 Tacc1 Arhgap32 Wipf3 Nrxn3 Actn1 St6galnac3 Ngef Pcmtd1 Abcb9 Camk4 Ano3 Pi4ka Mmp16 Elk3 St8sia3 Slc12a5 Adgrb1 Kcnh4 Scn4b Gabra4 Elapor1 Ntrk3
Lmtk2 Peli2 Mink1 Syne1 Dym Plekha5 Akt2 Myo3b Limch1 Gsg1l P4ha1 Il1rapl1 Mapt Odf2 Coro2b Rbfox1 Vat1l Osbpl8 Dnajc7 Trank1 Chrna7 Dgkh Sil1 Ror1 Agfg2
Pdzd2 Cacng3 Cacnb4 Agap1 Ypel2 Ssbp2 Ahcyl2 Rgs20 Cplx2 Chd2 Epyc Gsk3b Rcan2 Sesn3 Rxrg Dgkb Nfx1 Lrtm1 Grm3 Phex Smad3 Mapk1 Gipc2 Brk1 Jph4
Dbp Ctdspl Cacna1c Ndfip2 Synpo Add2 Nrgn Klf9 S100pbp Srcin1 Rgs7bp Sgsm2 Foxo1 Atxn1 Samd12 Alcam Prkcb Ppargc1b C2cd2 Dpp10 Ssr1 Macrod2 Eml1 Osbp2 Acp1
Ncam2 Man1a2 Rassf8 Adcy9 Rps6ka5 Syt7 Clmp Tmem132b Arhgap33 Thra Myo5a Cdh11 Serpine2 Fam184b Crocc Cabp1 Mef2d Gria3 Rapgef4 Kazn Slc4a4 Zfyve28 Ndrg4 Cadm2 Tfdp2
Selenoi Rgs17 Cep128 Slc6a1 Dmtn Stk32a Dach1 Lmo2 Gli3 Pacsin1 R3hdm1 Pigk Hace1 Slc2a13 Pias1 Fstl4 Ppp3ca Rbms3 Cfap74 Adam23 Pard3 Kcnd2 Abi1 Sgk1 Iqsec1
Lmo4 Sash1 Pitpnm2 Spata13 Ivns1abp Gpr88 Rnf207 Gucy1a2 Cdh13 Plec Prkch Fat3 Lynx1 Traip Ssbp4 Srebf2 Prkce Kcnma1 Gnal Dzank1 Inf2 Foxp1 Cdyl2 Camk2a Hlf
Camkk2 Cntn5 Csmd1 Dhx32 Bcl11b Dab1 Pla2g3 Ptch1 Ppp4r4 Fgf14 Tac1 Gnb5 Grik2 Slc24a4 Kcnt1 Ctnna3 Srrm3 Tmem191 Ppp2r2c Syt6 Adcy5 Slmap Tmod1 Mpp7 Jcad
Sh3kbp1 Lrrn2 Strn Srgap1 Lrrk2 Ulk4 Opcml Plk2 Arglu1 Mprip Csmd3 Dlgap3 Pcsk2 Arl15 Mpped2 Ryr1 Gabrg3 Grin1 Dtnb Gabrd Znrf3 Fam110b Arhgap10 Rnf103 Prkar2b
Wasf1 Cdc42ep3 Camkv Ago4 Mdga2 Utrn Nup35 Atf6 Auts2 Cttnbp2 Ptprt Pcp4 Hs3st4 Spock3 Homer1 Ahcyl1 Camk2n1 Cdh8 Pde8b Slc9a1 Mast3 Oxct1 Ttll11 Tspan7 Rasgrp2
Smg5 Prkd1 Ttc8 Bbs9 Kcnj4 Rasd2 Galnt14 Tesc Il1rapl2 Thsd4 Add1 Scamp1 Shank3 Nckap1 Calm2 Spata16 Neto1 Jakmip1 Cnnm2 Pgbd5 Abi2 Smyd3 Cacna2d3 Vti1b Reps2
Cit Ccdc88c Acvr1 Lyst Dpy19l3 Slc22a23 Lrrc3b Pitpnm3 Tspoap1 Trpm3 Cep126 Hmgcll1 Sntg2 Uxs1 Chn1 Ablim2 Nmnat3 Reep1 Prkcg Smarcc1 Gpr158 Mapk4 Slc35f3 Syt1 Dgki
Atp6v0b Phactr1 Srsf7 Sh3pxd2a Nin Adgrb3 Cap2 Lrrc4c Tlk1 Adgrb2 Bmp6 Ankrd11 Inpp4a Angel2 Bcr Ank3 Ldlrad4 Tef Stau2 Igsf21 B3galt5 Sh3rf2 Cracdl Ppp1cb Pacs1
Man1c1 Baiap2 Svil Gas7 Ppp1r2 Glp2r Phc2 Arf3 Hpca Itga5 Kirrel3 Nsf Plekhg5 Mical3 Cx3cl1 Gria4 Kcnip2 Ppp1r1b Pkig Ptchd1 Cdc40 Sptb Rasgef1b Kcnh1 Pik3c2b
Tgfa St3gal5 Scmh1 Crtc1 Sec14l1 Dennd4a Thbs3 Mark1 Ski Gpr155 Fut9 Mcf2l Shb Mtcl1 Rabgap1l Frmpd4 Celf5 Myh10 Sesn1 Tiam2 Prelid3a Mgat5b Itga9 Cacnb2 Tbl1x
Dlgap2 Ccnd2

Gene set: Genes Down-Regulated In dSPNs Of R6/2 Vs WT PMID32681824
Study: PMID:32681824
